# BA-28-JD87_10uM

Organism: Homo sapiens
Source: Harmonizome dataset NIBR DRUG-seq U2OS MoA Box Gene Expression Profiles
Set type: drug perturbation
Association: gene-drug perturbation associations by differential expression of gene following drug perturbation
Measurement: gene expression by RNA-seq

Dose=10uM, Imatinib, Abl Kinase Inhibitors;Bcr-Abl Kinase Inhibitors;Inhibitors of Signal Transduction Pathways targeting ABL1, DDR1, KIT, PDGFRA, PDGFRB, PPARG (Novartis, 5291)

Increased expression (11):
- PPDPF (pancreatic progenitor cell differentiation and proliferation factor)
- TGM2 (transglutaminase 2)
- TIMP1 (TIMP metallopeptidase inhibitor 1)
- RHOG (ras homolog family member G)
- RPL31 (ribosomal protein L31)
- FDFT1 (farnesyl-diphosphate farnesyltransferase 1)
- MT2A (metallothionein 2A)
- PMEPA1 (prostate transmembrane protein, androgen induced 1)
- PGP (phosphoglycolate phosphatase)
- KRT18 (keratin 18)
- MT1H (metallothionein 1H)

Decreased expression (7):
MAGED1, ARF5, EDN2, TMSB4X, CLU, KCNH2, TPM1

Link: https://pubchem.ncbi.nlm.nih.gov/compound/5291
